Organism: Homo sapiens
Source: Harmonizome dataset LINCS L1000 CMAP Signatures of Differentially Expressed Genes for Small Molecules
Set type: small molecule perturbation
Association: gene-small molecule associations by differential expression of gene following small molecule perturbation
Measurement: gene expression by L1000 assay

Increased expression (89):
- 1060P11.3
- ABHD4 (abhydrolase domain containing 4, N-acyl phospholipase B)
- ADGRG6 (adhesion G protein-coupled receptor G6)
- AKR1B10 (aldo-keto reductase family 1 member B10)
- ALDH1A3 (aldehyde dehydrogenase 1 family member A3)
- ALDH2 (aldehyde dehydrogenase 2 family member)
- ANGPT1 (angiopoietin 1)
- ANXA1 (annexin A1)
- ARNT2 (aryl hydrocarbon receptor nuclear translocator 2)
- ASNS (asparagine synthetase (glutamine-hydrolyzing))
- ATF3 (activating transcription factor 3)
- ATP1A2 (ATPase Na+/K+ transporting subunit alpha 2)
- BAG3 (BAG cochaperone 3)
- CALR (calreticulin)
- CD163 (CD163 molecule)
- CD300A (CD300a molecule)
- CD55 (CD55 molecule (Cromer blood group))
- CD69 (CD69 molecule)
- CHI3L1 (chitinase 3 like 1)
- CLCA4 (chloride channel accessory 4)
- CLEC2B (C-type lectin domain family 2 member B)
- CNN3 (calponin 3)
- COL1A2 (collagen type I alpha 2 chain)
- CSRP2 (cysteine and glycine rich protein 2)
- CTH (cystathionine gamma-lyase)
- DDIT4 (DNA damage inducible transcript 4)
- DHRS2 (dehydrogenase/reductase 2)
- DHRS3 (dehydrogenase/reductase 3)
- DNAJA3 (DnaJ heat shock protein family (Hsp40) member A3)
- DNAJB1 (DnaJ heat shock protein family (Hsp40) member B1)
- ENC1 (ectodermal-neural cortex 1)
- FGFR1 (fibroblast growth factor receptor 1)
- FN1 (fibronectin 1)
- FTH1 (ferritin heavy chain 1)
- FXR1 (FMR1 autosomal homolog 1)
- GPRC5A (G protein-coupled receptor class C group 5 member A)
- GSDMB (gasdermin B)
- HAPLN1 (hyaluronan and proteoglycan link protein 1)
- HLA-DQA1 (major histocompatibility complex, class II, DQ alpha 1)
- HOPX (HOP homeobox)
- HPSE (heparanase)
- HSD17B11 (hydroxysteroid 17-beta dehydrogenase 11)
- HSPA13 (heat shock protein family A (Hsp70) member 13)
- HSPA1A (heat shock protein family A (Hsp70) member 1A)
- HSPA6 (heat shock protein family A (Hsp70) member 6)
- IFRD1 (interferon related developmental regulator 1)
- IGFBP5 (insulin like growth factor binding protein 5)
- ITGB1 (integrin subunit beta 1)
- KRT13 (keratin 13)
- KRT18 (keratin 18)
- KRT19 (keratin 19)
- KRT4 (keratin 4)
- KRT8 (keratin 8)
- LCN2 (lipocalin 2)
- LPAR6 (lysophosphatidic acid receptor 6)
- MAFF (MAF bZIP transcription factor F)
- MBNL2 (muscleblind like splicing regulator 2)
- MDFIC (MyoD family inhibitor domain containing)
- ME1 (malic enzyme 1)
- MGP (matrix Gla protein)
- MS4A4A (membrane spanning 4-domains A4A)
- MTUS1 (microtubule associated scaffold protein 1)
- NIBAN1 (niban apoptosis regulator 1)
- PECR (peroxisomal trans-2-enoyl-CoA reductase)
- PLK2 (polo like kinase 2)
- PLOD2 (procollagen-lysine,2-oxoglutarate 5-dioxygenase 2)
- POSTN (periostin)
- PPP1R15A (protein phosphatase 1 regulatory subunit 15A)
- PPP1R3C (protein phosphatase 1 regulatory subunit 3C)
- RGCC (regulator of cell cycle)
- RGS1 (regulator of G protein signaling 1)
- RGS5 (regulator of G protein signaling 5)
- RNASE1 (ribonuclease A family member 1, pancreatic)
- S100A14 (S100 calcium binding protein A14)
- SAT1 (spermidine/spermine N1-acetyltransferase 1)
- SERPINH1 (serpin family H member 1)
- SLC7A11 (solute carrier family 7 member 11)
- SQSTM1 (sequestosome 1)
- SRGN (serglycin)
- TBC1D31 (TBC1 domain family member 31)
- TGFBI (transforming growth factor beta induced)
- TIAM1 (TIAM Rac1 associated GEF 1)
- TPD52L1 (TPD52 like 1)
- TRD (T cell receptor delta locus)
- TRIB3 (tribbles pseudokinase 3)
- TSC22D3 (TSC22 domain family member 3)
- UFD1 (ubiquitin recognition factor in ER associated degradation 1)
- VEGFA (vascular endothelial growth factor A)
- VSIG4 (V-set and immunoglobulin domain containing 4)

Decreased expression (70):
- ANXA6 (annexin A6)
- ATP5IF1 (ATP synthase inhibitory factor subunit 1)
- AZU1 (azurocidin 1)
- B3GNT1
- BASP1 (brain abundant membrane attached signal protein 1)
- BCL11B (BCL11 transcription factor B)
- BIK (BCL2 interacting killer)
- BNIP3 (BCL2 interacting protein 3)
- CD24 (CD24 molecule)
- CD79A (CD79a molecule)
- CD79B (CD79b molecule)
- CDC42 (cell division cycle 42)
- CDH11 (cadherin 11)
- CHSY1 (chondroitin sulfate synthase 1)
- CKB (creatine kinase B)
- CRIP1 (cysteine rich protein 1)
- CSK (C-terminal Src kinase)
- CTSG (cathepsin G)
- CXCL14 (C-X-C motif chemokine ligand 14)
- CYFIP2 (cytoplasmic FMR1 interacting protein 2)
- DNAJC12 (DnaJ heat shock protein family (Hsp40) member C12)
- DUSP7 (dual specificity phosphatase 7)
- ELF5 (E74 like ETS transcription factor 5)
- FAM3C (FAM3 metabolism regulating signaling molecule C)
- FKBP11 (FKBP prolyl isomerase 11)
- FTO (FTO alpha-ketoglutarate dependent dioxygenase)
- FUT4 (fucosyltransferase 4)
- GAS1 (growth arrest specific 1)
- GNAS (GNAS complex locus)
- GOLGA8A (golgin A8 family member A)
- GOLGA8B (golgin A8 family member B)
- H2BC12 (H2B clustered histone 12)
- IGHD (immunoglobulin heavy constant delta)
- IGHM (immunoglobulin heavy constant mu)
- ISG15 (ISG15 ubiquitin like modifier)
- JADE2 (jade family PHD finger 2)
- KLF4 (KLF transcription factor 4)
- LUM (lumican)
- MARCKS (myristoylated alanine rich protein kinase C substrate)
- MRPL20 (mitochondrial ribosomal protein L20)
- MXRA7 (matrix remodeling associated 7)
- MYB (MYB proto-oncogene, transcription factor)
- MYC (MYC proto-oncogene, bHLH transcription factor)
- MYCBP (MYC binding protein)
- NFIB (nuclear factor I B)
- NREP (neuronal regeneration related protein)
- PAX5 (paired box 5)
- PIK3R1 (phosphoinositide-3-kinase regulatory subunit 1)
- PIP4K2B (phosphatidylinositol-5-phosphate 4-kinase type 2 beta)
- PLCG2 (phospholipase C gamma 2)
- POU2AF1 (POU class 2 homeobox associating factor 1)
- PRDX2 (peroxiredoxin 2)
- PRKCD (protein kinase C delta)
- PRKCZ (protein kinase C zeta)
- PTGES (prostaglandin E synthase)
- PTPN6 (protein tyrosine phosphatase non-receptor type 6)
- PURA (purine rich element binding protein A)
- RAC2 (Rac family small GTPase 2)
- RRS1 (regulator of ribosome synthesis 1)
- SLC35E2B (solute carrier family 35 member E2B)
- SORD (sorbitol dehydrogenase)
- STXBP2 (syntaxin binding protein 2)
- TCL1A (TCL1 family AKT coactivator A)
- TFAP2B (transcription factor AP-2 beta)
- TGFBR3 (transforming growth factor beta receptor 3)
- TLR4 (toll like receptor 4)
- TPD52 (tumor protein D52)
- TRAC (T cell receptor alpha constant)
- UBE2E3 (ubiquitin conjugating enzyme E2 E3)
- VPREB3 (V-set pre-B cell surrogate light chain 3)

Gene set: BRD-K88510285_B675700.cdx_WSUDLCL2_6.0_h_0.04_um
